Set: AA-50-FY68_1uM
Species: Homo sapiens
Database: Harmonizome dataset NIBR DRUG-seq U2OS MoA Box Gene Expression Profiles
Description: Dose=1uM (Novartis)
Set type: drug perturbation
Association: gene-drug perturbation associations by differential expression of gene following drug perturbation
Measurement: gene expression by RNA-seq

Increased expression (8):
- RPS15 (ribosomal protein S15)
- NDUFA3 (NADH:ubiquinone oxidoreductase subunit A3)
- APRT (adenine phosphoribosyltransferase)
- BUD31 (BUD31 spliceosome associated protein)
- TMEM258 (transmembrane protein 258)
- TMSB10 (thymosin beta 10)
- C19orf33 (chromosome 19 open reading frame 33)
- POLR2L (RNA polymerase II, I and III subunit L)

Decreased expression (1):
- HMGXB4 (HMG-box containing 4)
